Organism: Homo sapiens
Source: Harmonizome dataset DeepCoverMOA Drug Mechanisms of Action
Set type: drug perturbation
Association: gene-small molecule associations by differential expression of gene following small molecule perturbation
Measurement: protein expression by mass spectrometry

High expression (100):
F13A1, CLK1, CCNF, PRKCQ, PAQR7, DHFR, SPRYD3, ODC1, ZDHHC23, RGL3, RCE1, HYKK, MDK, C2orf72, FN1, ZFAT, HPS4, COL2A1, CD81, ZNF317, CLCN5, CNTLN, NRIP1, CYP1A1, CCN1,
FICD, SKP2, EEF1A1, RPS27A, POP7, CLK4, UCK1, TMED3, SP100, RAB19, MAFF, CIT, CUTA, HMMR, CRLF1, HOXB8, PBK, PCLAF, BRIP1, ALAS1, CTSV, UBE2E3, TOP2A, HBA1, KCTD5,
CCNB1, ZNF367, FCF1, DTL, CCDC14, BAD, SCARA3, CHCHD1, AMACR, CALM2, NDUFB8, RAD51, FBXW4, DCAF4, CDC25C, CNTRL, RAB26, ERI1, IMPA2, NUSAP1, RAD51D, FAM174A, OIP5, CHCHD2P9, TEDC1,
PCBP4, DNAH5, ATXN7L1, PKN3, PWWP3A, ZNF12, TGFB1I1, CCDC170, BAHCC1, SLC25A52, IER5L, EML3, H1-4, SINHCAF, CENPT, SEMA4D, ESCO2, EMG1, CDC42, LIMCH1, MCM5, RHOA, DCAF16, RBX1, PRIM1

Low expression (98):
- PER2 (period circadian regulator 2)
- PIP (prolactin induced protein)
- IKBKG (inhibitor of nuclear factor kappa B kinase regulatory subunit gamma)
- MDM2 (MDM2 proto-oncogene)
- HPCAL4 (hippocalcin like 4)
- SS18L1 (SS18L1 subunit of BAF chromatin remodeling complex)
- STMN2 (stathmin 2)
- HPCAL1 (hippocalcin like 1)
- PSAP (prosaposin)
- PPP1R14B (protein phosphatase 1 regulatory inhibitor subunit 14B)
- BAG3 (BAG cochaperone 3)
- STMN1 (stathmin 1)
- UBE2G1 (ubiquitin conjugating enzyme E2 G1)
- CALB2 (calbindin 2)
- TANK (TRAF family member associated NFKB activator)
- TPM4 (tropomyosin 4)
- UBE2A (ubiquitin conjugating enzyme E2 A)
- MYO3A (myosin IIIA)
- EGR1 (early growth response 1)
- WTAP (WT1 associated protein)
- FKBP14 (FKBP prolyl isomerase 14)
- MT1X (metallothionein 1X)
- CD2BP2 (CD2 cytoplasmic tail binding protein 2)
- NABP1 (nucleic acid binding protein 1)
- COL14A1 (collagen type XIV alpha 1 chain)
- ZBED1 (zinc finger BED-type containing 1)
- CARHSP1 (calcium regulated heat stable protein 1)
- UNC13A (unc-13 homolog A)
- PDRG1 (p53 and DNA damage regulated 1)
- CDA (cytidine deaminase)
- RNF126 (ring finger protein 126)
- CD58 (CD58 molecule)
- PDCD5 (programmed cell death 5)
- TMOD3 (tropomodulin 3)
- BLOC1S3 (biogenesis of lysosomal organelles complex 1 subunit 3)
- PXN (paxillin)
- QTMAN (queuosine-tRNA mannosyltransferase)
- NAA38 (N-alpha-acetyltransferase 38, NatC auxiliary subunit)
- SH2D5 (SH2 domain containing 5)
- ZNF675 (zinc finger protein 675)
- DDAH2 (DDAH family member 2, ADMA-independent)
- PLAUR (plasminogen activator, urokinase receptor)
- PLEKHG4 (pleckstrin homology and RhoGEF domain containing G4)
- AXIN1 (axin 1)
- MED8 (mediator complex subunit 8)
- LZIC (leucine zipper and CTNNBIP1 domain containing)
- IGBP1 (immunoglobulin binding protein 1)
- SESN2 (sestrin 2)
- JPT1 (Jupiter microtubule associated homolog 1)
- FHIP1A (FHF complex subunit HOOK interacting protein 1A)
- ZDHHC9 (zDHHC palmitoyltransferase 9)
- NR4A2 (nuclear receptor subfamily 4 group A member 2)
- KITLG (KIT ligand)
- ADGRE2 (adhesion G protein-coupled receptor E2)
- CRELD2 (CRELD disulfide isomerase 2)
- PPIE (peptidylprolyl isomerase E)
- TACSTD2 (tumor associated calcium signal transducer 2)
- OPTN (optineurin)
- TPM3 (tropomyosin 3)
- B2M (beta-2-microglobulin)
- PSME1 (proteasome activator subunit 1)
- ANKRD40 (ankyrin repeat domain 40)
- ZC3H6 (zinc finger CCCH-type containing 6)
- TERF2IP (TERF2 interacting protein)
- TMTC2 (transmembrane O-mannosyltransferase targeting cadherins 2)
- SLC25A39 (solute carrier family 25 member 39)
- POLR1D (RNA polymerase I and III subunit D)
- TMUB1 (transmembrane and ubiquitin like domain containing 1)
- RNF139 (ring finger protein 139)
- IRGQ (immunity related GTPase Q)
- FTH1 (ferritin heavy chain 1)
- COA6 (cytochrome c oxidase assembly factor 6)
- DFFA (DNA fragmentation factor subunit alpha)
- SFN (stratifin)
- CETN3 (centrin 3)
- RCN1 (reticulocalbin 1)
- SOD1 (superoxide dismutase 1)
- VSNL1 (visinin like 1)
- FKBPL (FKBP prolyl isomerase like)
- S100A16 (S100 calcium binding protein A16)
- CSTB (cystatin B)
- YAP1 (Yes1 associated transcriptional regulator)
- SRXN1 (sulfiredoxin 1)
- MCOLN1 (mucolipin TRP cation channel 1)
- UBE2N (ubiquitin conjugating enzyme E2 N)
- PPP1R2B (PPP1R2 family member B)
- NSFL1C (NSFL1 cofactor)
- C1orf52 (chromosome 1 open reading frame 52)
- VPS37A (VPS37A subunit of ESCRT-I)
- NAAA (N-acylethanolamine acid amidase)
- SF3B4 (splicing factor 3b subunit 4)
- OTC (ornithine transcarbamylase)
- RAD23B (RAD23 nucleotide excision repair protein B)
- GINM1 (glycosylated integral membrane protein 1)
- ABRACL (ABRA C-terminal like)
- TOB1 (transducer of ERBB2, 1)
- HSPB1 (heat shock protein family B (small) member 1)
- TSSC4 (tumor suppressing subtransferable candidate 4)

Gene list: SGI-1776
Link: https://pubchem.ncbi.nlm.nih.gov/compound/24795070
